# zomepirac-6815

Organism: Homo sapiens
Source: Harmonizome dataset CMAP Signatures of Differentially Expressed Genes for Small Molecules
Set type: small molecule perturbation
Association: gene-small molecule associations by differential expression of gene following small molecule perturbation
Measurement: gene expression by microarray

Increased expression (97):
- NECTIN3 (nectin cell adhesion molecule 3)
- EVA1B (eva-1 homolog B)
- NFIB (nuclear factor I B)
- HSPB6 (heat shock protein family B (small) member 6)
- ASB1 (ankyrin repeat and SOCS box containing 1)
- NEDD4L (NEDD4 like E3 ubiquitin protein ligase)
- MIER2 (MIER family member 2)
- H2BC15 (H2B clustered histone 15)
- TIMELESS (timeless circadian regulator)
- FGFR3 (fibroblast growth factor receptor 3)
- CCAR2 (cell cycle and apoptosis regulator 2)
- CFAP45 (cilia and flagella associated protein 45)
- OLFML2B (olfactomedin like 2B)
- KCNJ5 (potassium inwardly rectifying channel subfamily J member 5)
- DNAI2 (dynein axonemal intermediate chain 2)
- RIMS3 (regulating synaptic membrane exocytosis 3)
- CCDC85B (coiled-coil domain containing 85B)
- RAD52 (RAD52 DNA repair protein)
- PPP4R3A (protein phosphatase 4 regulatory subunit 3A)
- PWAR5 (Prader Willi/Angelman region RNA 5)
- GCNT3 (glucosaminyl (N-acetyl) transferase 3, mucin type)
- IL6R (interleukin 6 receptor)
- PDE4DIP (phosphodiesterase 4D interacting protein)
- USP22 (ubiquitin specific peptidase 22)
- MDM2 (MDM2 proto-oncogene)
- TAF9B (TATA-box binding protein associated factor 9b)
- VPS37A (VPS37A subunit of ESCRT-I)
- VPS13B (vacuolar protein sorting 13 homolog B)
- ADAM22 (ADAM metallopeptidase domain 22)
- C3orf18 (chromosome 3 open reading frame 18)
- NAAA (N-acylethanolamine acid amidase)
- PITPNM1 (phosphatidylinositol transfer protein membrane associated 1)
- SGCG (sarcoglycan gamma)
- GJB3 (gap junction protein beta 3)
- DFFB (DNA fragmentation factor subunit beta)
- ZCCHC24 (zinc finger CCHC-type containing 24)
- MIA2 (MIA SH3 domain ER export factor 2)
- CCNK (cyclin K)
- H4C3 (H4 clustered histone 3)
- TIMM8A (translocase of inner mitochondrial membrane 8A)
- MCAM (melanoma cell adhesion molecule)
- HIPK2 (homeodomain interacting protein kinase 2)
- NPTX1 (neuronal pentraxin 1)
- PIP5K1A (phosphatidylinositol-4-phosphate 5-kinase type 1 alpha)
- LILRB3 (leukocyte immunoglobulin like receptor B3)
- ONECUT2 (one cut homeobox 2)
- SLC25A16 (solute carrier family 25 member 16)
- SDHB (succinate dehydrogenase complex iron sulfur subunit B)
- DDX60 (DExD/H-box helicase 60)
- NDUFB8 (NADH:ubiquinone oxidoreductase subunit B8)
- IL1RN (interleukin 1 receptor antagonist)
- LOC100131532 (uncharacterized LOC100131532)
- MAPRE3 (microtubule associated protein RP/EB family member 3)
- CPNE7 (copine 7)
- SWAP70 (switching B cell complex subunit SWAP70)
- ZNF862 (zinc finger protein 862)
- RPL7 (ribosomal protein L7)
- MPZ (myelin protein zero)
- DMXL2 (Dmx like 2)
- GPR137 (G protein-coupled receptor 137)
- AJAP1 (adherens junctions associated protein 1)
- SORBS1 (sorbin and SH3 domain containing 1)
- ITGAM (integrin subunit alpha M)
- BIN1 (bridging integrator 1)
- TBKBP1 (TBK1 binding protein 1)
- SPRR1A (small proline rich protein 1A)
- ASAP3 (ArfGAP with SH3 domain, ankyrin repeat and PH domain 3)
- ANGPTL2 (angiopoietin like 2)
- CNOT9 (CCR4-NOT transcription complex subunit 9)
- FBXL7 (F-box and leucine rich repeat protein 7)
- HR (HR lysine demethylase and nuclear receptor corepressor)
- IL5RA (interleukin 5 receptor subunit alpha)
- LLPH (LLP homolog, long-term synaptic facilitation factor)
- ARID5A (AT-rich interaction domain 5A)
- EPX (eosinophil peroxidase)
- TPK1 (thiamin pyrophosphokinase 1)
- TM4SF1 (transmembrane 4 L six family member 1)
- MERTK (MER proto-oncogene, tyrosine kinase)
- GRK2 (G protein-coupled receptor kinase 2)
- RAE1 (ribonucleic acid export 1)
- FCMR (Fc mu receptor)
- GNG3 (G protein subunit gamma 3)
- APBB2 (amyloid beta precursor protein binding family B member 2)
- TPMT (thiopurine S-methyltransferase)
- BTF3P11 (basic transcription factor 3 pseudogene 11)
- PRB3 (proline rich protein BstNI subfamily 3)
- ADAM8 (ADAM metallopeptidase domain 8)
- FAM30A (family with sequence similarity 30 member A)
- AFF2 (ALF transcription elongation factor 2)
- CLGN (calmegin)
- DDR1-DT (DDR1 divergent transcript)
- ABCC3 (ATP binding cassette subfamily C member 3)
- HLA-DOA (major histocompatibility complex, class II, DO alpha)
- PTPN1 (protein tyrosine phosphatase non-receptor type 1)
- SNCG (synuclein gamma)
- IKZF1 (IKAROS family zinc finger 1)
- C1QTNF1 (C1q and TNF related 1)

Decreased expression (97):
- A1CF (APOBEC1 complementation factor)
- ADCY6 (adenylate cyclase 6)
- ALG12 (ALG12 alpha-1,6-mannosyltransferase)
- ALS2CL (ALS2 C-terminal like)
- ANKEF1 (ankyrin repeat and EF-hand domain containing 1)
- ASPSCR1 (ASPSCR1 tether for SLC2A4, UBX domain containing)
- B3GALT4 (beta-1,3-galactosyltransferase 4)
- B3GNT3 (UDP-GlcNAc:betaGal beta-1,3-N-acetylglucosaminyltransferase 3)
- B9D2 (B9 domain containing 2)
- BCL11B (BCL11 transcription factor B)
- BMP4 (bone morphogenetic protein 4)
- C1orf159 (chromosome 1 open reading frame 159)
- C5AR2 (complement C5a receptor 2)
- CAMK1D (calcium/calmodulin dependent protein kinase ID)
- CDK20 (cyclin dependent kinase 20)
- CGA (glycoprotein hormones, alpha polypeptide)
- CHST8 (carbohydrate sulfotransferase 8)
- CLEC16A (C-type lectin domain containing 16A)
- CORT (cortistatin)
- CRIP1 (cysteine rich protein 1)
- DBF4B (DBF4B-CDC7 kinase regulatory subunit)
- DDIT3 (DNA damage inducible transcript 3)
- DDX43 (DEAD-box helicase 43)
- DEAF1 (DEAF1 transcription factor)
- DECR2 (2,4-dienoyl-CoA reductase 2)
- DOK1 (docking protein 1)
- DRC9 (dynein regulatory complex subunit 9)
- EHMT1 (euchromatic histone lysine methyltransferase 1)
- EMSY (EMSY transcriptional repressor, BRCA2 interacting)
- FAAP100 (FA core complex associated protein 100)
- FAM169A (family with sequence similarity 169 member A)
- FBXO31 (F-box protein 31)
- FSD1 (fibronectin type III and SPRY domain containing 1)
- GCNT1 (glucosaminyl (N-acetyl) transferase 1)
- GLS2 (glutaminase 2)
- GMPPA (GDP-mannose pyrophosphorylase A)
- GPR27 (G protein-coupled receptor 27)
- GRB7 (growth factor receptor bound protein 7)
- HDAC4 (histone deacetylase 4)
- HLA-J (major histocompatibility complex, class I, J (pseudogene))
- IFIT1 (interferon induced protein with tetratricopeptide repeats 1)
- INPP5A (inositol polyphosphate-5-phosphatase A)
- IQSEC2 (IQ motif and Sec7 domain ArfGEF 2)
- KIAA0319L (KIAA0319 like)
- KLK5 (kallikrein related peptidase 5)
- KREMEN2 (kringle containing transmembrane protein 2)
- LY6D (lymphocyte antigen 6 family member D)
- MAB21L4 (mab-21 like 4)
- MACO1 (macoilin 1)
- MC1R (melanocortin 1 receptor)
- MFAP2 (microfibril associated protein 2)
- PCBP3 (poly(rC) binding protein 3)
- PIGZ (phosphatidylinositol glycan anchor biosynthesis class Z (Gwada blood group))
- PLEKHG6 (pleckstrin homology and RhoGEF domain containing G6)
- PLEKHO2 (pleckstrin homology domain containing O2)
- POM121 (POM121 transmembrane nucleoporin)
- POMT2 (protein O-mannosyltransferase 2)
- POTEKP (POTE ankyrin domain family member K, pseudogene)
- PTPN9 (protein tyrosine phosphatase non-receptor type 9)
- PYCR3 (pyrroline-5-carboxylate reductase 3)
- RAB3IL1 (RAB3A interacting protein like 1)
- RABGGTA (Rab geranylgeranyltransferase subunit alpha)
- RAD54L2 (RAD54 like 2)
- RAPGEFL1 (Rap guanine nucleotide exchange factor like 1)
- RPL13P5 (ribosomal protein L13 pseudogene 5)
- SALL2 (spalt like transcription factor 2)
- SAYSD1 (SAYSVFN motif domain containing 1)
- SCML2 (Scm polycomb group protein like 2)
- SCPEP1 (serine carboxypeptidase 1)
- SCRN3 (secernin 3)
- SFMBT1 (Scm like with four mbt domains 1)
- SLC12A5 (solute carrier family 12 member 5)
- SLC12A6 (solute carrier family 12 member 6)
- SLC16A10 (solute carrier family 16 member 10)
- SLC25A23 (solute carrier family 25 member 23)
- SLC66A2 (solute carrier family 66 member 2)
- SLC9A5 (solute carrier family 9 member A5)
- SMIM14 (small integral membrane protein 14)
- SPAG4 (sperm associated antigen 4)
- TCTA (T cell leukemia translocation altered)
- TINF2 (TERF1 interacting nuclear factor 2)
- TLR5 (toll like receptor 5)
- TM6SF1 (transmembrane 6 superfamily member 1)
- TMEM121 (transmembrane protein 121)
- TMEM212 (transmembrane protein 212)
- TPRA1 (transmembrane protein adipocyte associated 1)
- TUBA3C (tubulin alpha 3c)
- TUBA3D (tubulin alpha 3d)
- UBQLN4 (ubiquilin 4)
- UPK3B (uroplakin 3B)
- UPP1 (uridine phosphorylase 1)
- YIF1B (Yip1 interacting factor homolog B, membrane trafficking protein)
- ZKSCAN3 (zinc finger with KRAB and SCAN domains 3)
- ZNF286A (zinc finger protein 286A)
- ZNF37BP (zinc finger protein 37B, pseudogene)
- ZNF492 (zinc finger protein 492)
- ZNHIT2 (zinc finger HIT-type containing 2)
